Gene set: LJP005 HS578T 3H-GDC-0980-0.37
Species: Homo sapiens
Database: Enrichr library LINCS L1000 Chem Pert
Set type: genes differentially expressed after treatment with a drug or compound
Resource: https://clue.io/

Up-regulated or higher (41):
CLEC2B, LAMC1, PLPP3, FST, ADAMTS5, PTN, TSC22D1, DCLK1, ITIH5, SOX4, HBP1, ABHD4, SOD2, LRRC17, FZD7, CBLB, DCN, MYO6, CCNG1, JAM3, GPX3, CDH11, THBS2, KCTD12, SFRP1,
SRPX, FBN1, SCGB2A2, PSAP, SMAD3, ETV1, N4BP2L2, TNFSF10, ABCA8, DUSP6, ID4, PDGFRA, KDM3A, CEP57, PLTP, KRT7

Down-regulated or lower (28):
- ACTR2 (actin related protein 2)
- AREG (amphiregulin)
- C4BPA (complement component 4 binding protein alpha)
- CCL19 (C-C motif chemokine ligand 19)
- CDC25A (cell division cycle 25A)
- CHGB (chromogranin B)
- CYCS (cytochrome c, somatic)
- DDIT4 (DNA damage inducible transcript 4)
- EREG (epiregulin)
- ETS2 (ETS proto-oncogene 2, transcription factor)
- FABP1 (fatty acid binding protein 1)
- HLA-DQA1 (major histocompatibility complex, class II, DQ alpha 1)
- HLA-DQB1 (major histocompatibility complex, class II, DQ beta 1)
- HPGD (15-hydroxyprostaglandin dehydrogenase)
- HSPA1A (heat shock protein family A (Hsp70) member 1A)
- HSPA2 (heat shock protein family A (Hsp70) member 2)
- LYN (LYN proto-oncogene, Src family tyrosine kinase)
- MMP10 (matrix metallopeptidase 10)
- OLFM1 (olfactomedin 1)
- PCP4 (Purkinje cell protein 4)
- PHLDA2 (pleckstrin homology like domain family A member 2)
- PLAC8 (placenta associated 8)
- RRS1 (regulator of ribosome synthesis 1)
- RUBCNL (rubicon like autophagy enhancer)
- SEL1L3 (SEL1L family member 3)
- STMN2 (stathmin 2)
- TCFL5 (transcription factor like 5)
- TGFA (transforming growth factor alpha)
